# GSE144796 3 V 0 LINAGLIPTIN MOUSE

Organism: Mus musculus
Source: Enrichr library RummaGEO DrugPerturbations 2025
Set type: genes differentially expressed after treatment with a drug or compound
Resource: https://rummageo.com/

Up-regulated or higher (1739):
2510039O18Rik, Aaas, Aamp, Aar2, Aars1, Aars2, Abcb6, Abcb9, Abcc1, Abcf2, Abcf3, Abhd11, Abhd12, Abhd4, Acaa2, Acadvl, Acbd6, Acot7, Acsf2, Acsf3, Acsm5, Actr1a, Acy3, Adck1, Adi1,
Adipor1, Adissp, Adprh, Adrm1, Adsl, Adss1, Aga, Agap3, Agpat1, Agpat2, Ahcy, Ahsa1, Aimp2, Ak2, Akip1, Akr1a1, Akr1b1, Akr7a5, Akt1, Akt1s1, Akt2, Alas1, Aldh2, Aldh7a1, Aldoa,
Aldob, Alg1, Alg3, Alg9, Alkbh3, Alyref, Ambra1, Amdhd2, Amfr, Amz2, Anapc11, Anapc16, Anapc5, Anapc7, Angel1, Angpt4, Ankrd13b, Ankrd33b, Ano10, Anxa11, Anxa6, Ap1b1, Ap1m1, Ap2a1, Ap2a2,
Ap2b1, Ap2m1, Ap2s1, Ap3d1, Ap3s2, Apba3, Apbb1, Apex1, Aph1a, Apmap, Aprt, Aqp8, Arf1, Arf3, Arf5, Arfgap1, Arfgap2, Por, Arhgap1, Arhgap10, Arhgdia, Arhgdig, Arl2, Arl6ip5, Arl8a,
Armc6, Arpc1a, Arpc4, Arpin, Asb6, Ascc2, Atg13, Atg16l1, Atg4b, Atg4d, Atg7, Atic, Atmin, Atp13a1, Atp13a2, Atp1a1, Atp5f1b, Atp5f1c, Atp5f1d, Atp5f1e, Atp5mc1, Atp5po, Atp6ap1, Atp6v0a1, Atp6v0a2,
Atp6v0b, Atp6v0c, Atp6v0d1, Atp6v0e2, Atp6v1b2, Atp6v1e1, Atp6v1f, Atp6v1g1, Atraid, Atrip, Atxn10, AU040320, Aup1, Aurkaip1, Axin1, B3gat3, B4galt3, B4gat1, Babam1, Bacc1, Bag3, Bag6, Bahd1, Banf1, Bbc3,
Bbln, Bbs2, Bcam, Bcar1, Bcas3, Bcat2, Bckdha, Bckdk, Bcl11b, Bcl7b, Bcl9l, Blcap, Blnk, Bloc1s1, Bnc2, Bnip1, Bod1, Bola1, Bop1, Borcs5, Borcs8, Brap, Brat1, Brd3os, Brd4,
Bri3bp, Brk1, Brms1, Bsdc1, Bsg, Btbd2, Bud13, Bysl, C1qbp, Cabin1, Cacna1s, Cacnb1, Cad, Calcoco1, Calm3, Cand1, Cant1, Capn10, Capns1, Capzb, Card19, Carm1, Cc2d1a, Ccdc107, Ccdc12,
Ccdc124, Ccdc22, Ccdc51, Ccdc71, Ccdc97, Ccm2, Ccndbp1, Ccne1, Ccs, Cct3, Cct5, Cct7, Cd151, Cd2bp2, Cd320, Cd5l, Cd68, Cd99l2, Cdc26, Cdc34, Cdc37, Cdh22, Cdh4, Cdipt, Cdk2ap1,
Cdk4, Cdpf1, Cds1, Cebpa, Cenpv, Cep170b, Cers1, Cgref1, Chchd10, Chchd2, Chchd4, Chchd5, Chchd6, Chd1l, Chid1, Chmp1a, Chmp2a, Chmp4b, Chmp6, Chmp7, Chpf, Chpf2, Chrac1, Chrna2, Chtf8,
Churc1, Ciao1, Ciao3, Ciapin1, Cidea, Cisd3, Cish, Ciz1, Clcn7, Clic4, Cln6, Clpb, Clpp, Clptm1, Clptm1l, Cltb, Cluh, Clybl, Cmtr1, Cnbd2, Cnn1, Cnot10, Cnppd1, Coa4, Coa8,
Coasy, Cog1, Cog2, Cog4, Colq, Commd1, Commd2, Commd4, Commd5, Commd9, Comt, Comtd1, Copa, Cops4, Cops6, Cops7a, Cops7b, Cops8, Copz2, Coq4, Coq6, Cox10, Cox4i1, Cox5b, Cox6a1,
Cox6a2, Cox7a2, Cox7a2l, Cox8a, Coxfa4, Cpsf3, Crtc1, Cryab, Cryz, Csnk1d, Csnk2b, Cst6, Cstf1, Ctbp1, Ctdnep1, Ctdsp1, Ctdsp2, Ctsa, Ctsb, Ctsd, Ctsh, Cuedc2, Cul7, Cul9, Cuta,
Cwf19l1, Cxcr6, Cxxc1, Cyb561a3, Cyb561d2, Cyb5a, Cystm1, Dagla, Dapk3, Daxx, Dbi, Dcaf11, Dcaf15, Dcaf7, Dcakd, Dctn1, Dctn2, Dctn3, Dctpp1, Ddb1, Ddt, Ddx23, Ddx24, Ddx31, Ddx51,
Ddx54, Ddx56, Def8, Degs1, Dele1, Des, Desi1, Det1, Dffa, Dgat1, Dgcr2, Dglucy, Dhdds, Dhodh, Dhps, Dhrs3, Dhrs7b, Dhx30, Dhx32, Dhx37, Dhx8, Diablo, Dap3, Dlgap4, Dmac1,
Dmac2, Dmap1, Dmwd, Dnaaf5, Dnajb12, Dnajb2, Dnajc11, Dnajc15, Dnajc30, Dnajc4, Dnlz, Dnm2, Dnmbp, Dnpep, Dnttip1, Dohh, Dolk, Dpf2, Dph1, Dph3, Dpp3, Dpp9, Dpy30, Drap1, Drg2,
Dstn, Dtnbp1, Dtx2, Dtymk, Dut, Dvl1, Dxo, Dym, Dync2i2, Ecd, Ech1, Echdc3, Eci1, Eci2, Ecsit, Edc4, Edf1, Eef1akmt1, Eef1d, Eef1g, Eef2, Eef2k, Eef2kmt, Eefsec, Eftud2,
Egln2, Ehd1, Ehmt2, Eif1ad, Eif1b, Eif2ak1, Eif2b1, Eif2b2, Eif2b4, Eif2b5, Eif3b, Eif3d, Eif3f, Eif3g, Eif3h, Eif3i, Eif3k, Eif3l, Eif4a3, Eif4ebp1, Eif4h, Eif5a, Eipr1, Elac2, Ell,
Elob, Elof1, Elp3, Elp5, Emc10, Emc3, Emc4, Emc6, Emc7, Emc8, Emd, Emg1, Ensa, Entpd6, Entr1, Entrep1, Epdr1, Epg5, Ephx1, Ephx2, Epn1, Eps15l1, Eps8l2, Eral1, Erc2,
Ercc3, Ergic3, Eri3, Ess2, Etfb, Ethe1, Evc2, Exoc7, Exosc1, Exosc10, Exosc2, Exosc4, Extl3, Ezh1, Faap100, Faap20, Fabp3, Fadd, Fah, Fam174b, Fam20c, Fam216a, Fam219b, Fam234b, Fam241b,
Fam3a, Fam53a, Fam53b, Fam53c, Fam98c, Fance, Fars2, Fbln1, Fbrs, Fbxl15, Fbxo7, Fbxw4, Fbxw5, Fbxw8, Fcgrt, Fdx1, Fdx2, Fem1a, Fgfrl1, Fggy, Fhip1b, Fig4, Fis1, Fiz1, Flad1,
Flii, Flot2, Flywch1, Fmc1, Fmo3, Foxk1, Fth1, Fuom, Furin, Fzr1, G3bp1, G6pc3, Gaa, Gabarap, Gabarapl1, Gabarapl2, Gadd45gip1, Galns, Gart, Gata4, Gatb, Gbf1, Gcat, Gcn1, Gcsh,
Gde1, Gemin4, Gemin5, Get3, Get4, Gfer, Gfus, Gga1, Gga2, Gga3, Galt, Ghdc, Git1, Glb1, Gle1, Glrx3, Glrx5, Glul, Gmpr, Gna11, Gna12, Gnas, Gnb1l, Gnb2, Gnl1,
Gnpda1, Gns, Gorasp1, Gosr2, Got1, Gpank1, Gpat4, Gpc1, Gpn1, Gpn2, Gpr108, Gpr176, Gpr68, Gps1, Gpx4, Grhl3, Grhpr, Grina, Grk2, Grpel1, Grwd1, Gsk3a, Gss, Gstk1, Gsto1,
Gstz1, Gtf2ird1, Gtf3c1, Gtf3c5, Gtpbp1, Guca2b, Gucd1, Guk1, Gsr, Gys1, H6pd, Hagh, Haus8, Hcfc1r1, Hdac6, Hdgf, Hdgfl2, Heatr6, Hectd3, Hemk1, Hexa, Hgh1, Hgs, Higd2a, Hint1,
Hint2, Hint3, Hk1, Hmbs, Hmga1, Hmgcs2, Hmgxb3, Hmox2, Hras, Hrh1, Hs1bp3, Hsbp1, Hscb, Hsd17b10, Hsd17b8, Hsdl1, Hsf1, Hsp90ab1, Hspa8, Hspb1, Hspb2, Hspb6, Hspb8, Hspbp1, Hspe1,
Htatip2, Htra2, Hyal2, Ica1, Idh2, Idh3g, IFI27L2, Igsf23, Il11ra1, Il17d, Il19, Ilf2, Ilf3, Ilkap, Immp2l, Impdh2, Ino80b, Inpp5a, Inppl1, Ints1, Ints11, Ints15, Ints9, Ipo13, Ipo4,
Ipo8, Irf2bp1, Irf5, Isca2, Iscu, Ist1, Itga7, Bri3, Jagn1, Jpt1, Kars1, Kat5, Kat7, Kat8, Katnb1, Kcmf1, Kcnk1, Kctd13, Kdelr1, Kdm4b, Keap1, Khsrp, KIAA0930, Kifc3, Klc4,
Klf16, Klhl18, Klhl22, Klhl40, Kti12, Kxd1, Kyat3, L3mbtl2, Lamc2, Lamp1, Lamtor1, Lamtor3, Lamtor4, Laptm4b, Lcmt2, Lemd2, Leng1, Leprotl1, Lhpp, Lin37, Lins1, Lman2, Lman2l, Lmna, Lrig1,
Lrp10, Lrp3, Lrpap1, Lrrc41, Lrrc51, Lrrc8d, Lrsam1, Lsm10, Lsm4, Lypla2, Lzts2, Mab21l3, Macrod1, Mad1l1, Maea, Maf1, Bap1, Malsu1, Manbal, Map1lc3a, Map1lc3b, Map1s, Map2k2, Map2k3, Map2k5,
Map2k7, Map3k14, Map7d1, Mapkapk2, Mapkapk3, Marchf2, Marchf9, Mark2, Mavs, Max, Mbd3, Mboat7, Mcat, Mcee, Mcmbp, Mcrip1, Mcrip2, Mcrs1, Mcts2, Mdh2, Mea1, Med15, Med16, Med17, Med24,
Med26, Med27, Med9, Meis3, Mesd, Metrnl, Mettl1, Mettl13, Mettl17, Mettl22, Mettl23, Mettl26, Mfge8, Mfn2, Mfsd12, Mgat4b, Mgmt, Mgrn1, Mgst3, Micos13, Mief1, Mien1, Mier2, Mindy1, Mknk2,
Mkrn1, Mlf2, Mllt1, Mocos, Mocs1, Mpi, Mpnd, Mri1, Mrm2, Mrpl10, Mrpl11, Mrpl12, Mrpl14, Mrpl15, Mrpl16, Mrpl17, Mrpl2, Mrpl20, Mrpl22, Mrpl24, Mrpl27, Mrpl28, Mrpl30, Mrpl36, Mrpl37,
Mrpl38, Mrpl4, Mrpl40, Mrpl43, Mrpl44, Mrpl45, Mrpl46, Mrpl48, Mrpl53, Mrpl54, Mrpl55, Mrpl57, Mrpl58, Mrps11, Mrps12, Mrps15, Mrps16, Mrps18a, Mrps18b, Mrps23, Mrps24, Mrps26, Mrps27, Mrps30, Mrps34,
Mrps35, Mrps6, Mrps7, Mrrf, Mrto4, Mta1, Mta2, Mtarc2, Psap, Mtfr1l, Mtg1, Mtg2, Mthfd1, Mthfsd, Mtrfr, Mtx1, Mul1, Mvp, Mybbp1a, Myg1, Myo1c, Mypop, Naa10, Naa80, Nacc1,
Nagk, Nagpa, Napa, Nat9, Natd1, Naxd, Naxe, Ncaph2, Ncbp2as2, Ncdn, Ncln, Ncoa5, Ncor2, Ncs1, Drg1, Ndufa10, Ndufa12, Ndufa7, Ndufa8, Ndufaf3, Ndufb10, Ndufb11, Ndufb5, Ndufb8, Ndufb9,
Ndufc2, Ndufs3, Ndufs8, Ndufv1, Ndufv3, Nedd8, Nelfa, Nelfb, Nenf, Neurl1a, Neurl4, Nfatc1, Nfkb2, Nfkbib, Nfu1, Nhej1, Nhp2, Nif3l1, Nip7, Nipal3, Nkain1, Nkiras2, Nkx6-2, Nle1, Nlrx1,
Nme4, Nmnat3, Noa1, Noc2l, Noc4l, Nol3, Nol6, Nop16, Nop2, Nop9, Nosip, Npc1, Nploc4, Nprl2, Nprl3, Nr1h2, Nr2f6, Sf1, Nrbp1, Nsmce1, Nsun5, Nt5m, Ntaq1, Ntmt1, Nucb1,
Nudc, Nudcd3, Nudt1, Nudt22, Nudt8, Nudt9, Nup133, Nup188, Nup214, Nup62, Nup85, Nup93, Nutf2, Oaz1, Ogfod3, Opa3, Oplah, Ormdl3, Osgin1, Ost4, Ostn, Otub1, Otud5, Oxa1l, P2ry4,
P3h4, Pa2g4, Pacc1, Pacs2, Pak4, Pak6, Park7, Parl, Parp3, Paxx, pc, Pcbd2, Pcbp1, Pcbp4, Pcdhac2, Pcif1, Pcnx3, Pcp4l1, Pcsk7, Pcyt2, Pdcd2, Pdcd6, Pde6d, Pdlim1, Pdrg1,
Pdxk, Pebp1, Peds1, Pef1, Pelo, Pelp1, Pepd, Pes1, Pex10, Pex11b, Pex14, Pex16, Pex19, Pex39, Pex5, Pex6, Pfdn5, Pfdn6, Pfn1, Pgam5, Pgap3, Pgap6, Pgd, Pgls, Pgm1,
Pgpep1, Pgp, Phb1, Phb2, Phc1, Pheta1, Phf5a, Phldb1, Phpt1, Phyhd1, Pi4kb, Pias4, Pigo, Pigu, Pih1d1, Pink1, Pip4k2c, Pip5k1a, Pithd1, Pkdcc, Pkn1, Plcg2, Plec, Plekhb2, Plekhj1, Plekhm1,
Plekhm2, Plekho1, Plin3, Plpp2, Plxnb2, Pmm1, Pmm2, Pnkd, Pnkp, Pnliprp1, Pnpla2, Pnpla7, Pnpo, Pold2, Poldip2, Poldip3, Poll, Rpa2, Polr1b, Polr1d, Polr2c, Polr2e, Polr2f, Polr2g, Polr2h, Polr3a,
Pomgnt1, Pomgnt2, Pomk, Pomt1, Pomt2, Pop7, Popdc2, Ppa1, Ppan, Ppard, Ppdpf, Ppie, Ppm1g, Ppme1, Ppp1ca, Ppp1r14b, Ppp1r35, Ppp1r37, Ppp2r1a, Ppp2r5b, Ppp2r5d, Ppp6r1, Ppt2, Pqbp1, Prcc,
Prdx2, Prdx3, Prdx5, Preb, Prep, Prkab1, Prkag1, Prkcq, Prkcsh, Prmt1, Prmt5, Prmt7, Prnp, Prpf19, Prpf31, Prpf8, Prpsap1, Prr14, Prrc2a, Prss36, Prune1, Prxl2b, Psat1, Psen1, Psenen,
Pskh1, Psma5, Psma7, Psmb1, Psmb10, Psmb2, Psmb3, Psmb4, Psmb5, Psmb6, Psmb7, Psmc2, Psmc3, Psmc4, Psmc5, Psmd2, Psmd3, Psmd4, Psmd8, Psmd9, Psme1, Psme3, Psme3ip1, Psmf1, Psmg1,
Psmg4, Ptdss2, Ptges2, Ptov1, Ptpa, Ptpn1, Ptpn14, Ptpn23, Ptpru, Pttg1, Pttg1ip, Puf60, Pus1, Pusl1, Pwp2, Pxmp4, Tns1, Pycr1, Pycr3, Qars1, Qdpr, Qsox1, Qtrt1, R3hdm4, Rab11b,
Rab11fip5, Rab1b, Rab26, Rab35, Rab3gap2, Rab40c, Rab5if, Rabac1, Rabepk, Rack1, Rad1, Rad23a, Rae1, Raf1, Ranbp3, Rangap1, Rangrf, Rapgef1, Rasd1, Rasl10b, Raver1, Rbbp4, Rbm19, Rbpms, Rcan3,
Rce1, Rdm1, Relb, Repin1, Reps1, Rer1, Retreg2, Retreg3, Rex1bd, Rexo1, Rfng, Rftn1, Rfxank, Rgl3, Rhbdd2, RHCE, Rhoa, Rhot2, Rhou, Ric8a, Ring1, Ripor1, Rnase1, Rnasek, Rnf114,
Rnf126, Rnf166, Rnf181, Rnf185, Rnf187, Rnf220, Rnf25, Rnf40, Rnf41, Rnf5, Rnps1, Rp9, Rpap1, Rpl8, Rplp2, Rps10, Rps19bp1, Rps2, Rps27a, Rps6ka1, Rps9, Rptor, Rpusd1, Rpusd3, Rrp12,
Rrp36, Rrp8, Rrp9, Rtcb, Rtf2, Rtl6, Rundc1, Rusc1, Rusc2, Ruvbl2, Rxrb, Rxrg, S100a1, Sae1, Samd4b, Samm50, Sap30bp, Sar1b, Sars1, Satb2, Scaf1, Scamp4, Scand1, Scap, Scfd2,
Scrn2, Scyl1, Sdf2, Sdf4, Sdhaf1, Sdhb, Sdhc, Sec24c, Sec31a, Selenoo, Selenow, Selplg, Sema4b, Senp3, Sephs2, Sergef, SERHL2, Aig1, Sf3a1, Sf3a2, Sf3b2, Sf3b3, Sf3b4, Sfrp5, Sgpl1,
Sgta, Sh2b1, Sh3bp2, Sh3yl1, Sharpin, Shisa4, Shmt1, Shq1, Siae, Sidt2, Sik3, Sil1, Sin3b, Sirt2, Siva1, Skic2, Slc10a3, Slc11a2, Slc12a4, Slc12a7, Slc15a4, Slc17a7, Slc19a1, Slc25a20, Slc25a28,
Slc25a38, Slc25a39, Slc25a44, Slc25a5, Slc27a1, Slc27a4, Slc35a4, Slc35c1, Slc35f6, Slc35h1, Slc37a4, Slc38a7, Slc39a7, Slc43a2, Slc46a1, Slc48a1, Slc49a4, Slc52a2, Slc66a2, Slc6a17, Slc6a8, Slc9a8, Slit3, Smap2, Smarca4,
Smarcal1, Smdt1, Smg5, Smg8, Smim11, Smim12, Smim20, Smim26, Smim7, Smpd1, Smu1, Smurf1, Smyd2, Smyd4, Smyd5, Snap47, Snapc2, Snd1, Snrnp25, Snrpa, Snrpb, Snrpd2, Snta1, Snx15, Snx17,
Snx19, Snx21, Sod1, Sod3, Sord, Spa17, Spata2, Spata24, Spata6l, Spcs1, Spg7, Sphk2, Spout1, Spring1, Spsb3, Sqor, Sqstm1, Sra1, Add1, Srf, Srp14, Srpra, Srrd, Srxn1, Ssc4d,
Ssna1, Ssr4, Ssu72, St3gal2, St6galnac4, St7, Stard10, Stard3, Stat3, Stat5a, Stat6, Stau1, Stip1, Stk25, Stmp1, Stoml1, Stoml2, Strip1, Strn4, Stub1, Stx8, Suds3, Sugp1, Sumo3, Sun2,
Supt3, Supt4a, Supt5, Supv3l1, Surf1, Surf4, Syk, Sympk, Syngr1, Syngr2, Sys1, Szrd1, Tab1, Tac1, Tacr1, Taf12, Taf1c, Tango2, Tapbp, Tarbp2, Tatdn2, Tbc1d10b, Tbc1d14, Tbc1d17, Tbc1d20,
Tbc1d25, Tbc1d7, Tbc1d9b, Tbl2, Tbl3, Tbrg4, Tcf25, Tcof1, Tcta, Tdrp, Tecpr1, Telo2, Tesc, Tfap2e, Tfe3, Tfeb, Tfpt, Tgfbrap1, Tgm2, Thap11, Thap4, Thoc5, Thra, Timm10b, Timm13,
Timm17b, Timm22, Timm50, Timmdc1, Tk2, Tlcd2, Tle3, Tle5, Tln1, Tlr2, Tm2d2, Tm9sf4, Tmbim1, Tmbim4, Tmbim6, Tmcc2, Tmco4, Tmed1, Tmed10, Tmed4, Tmem107, Tmem109, Tmem115, Tmem127, Tmem129,
Tmem141, Tmem143, Tmem147, Tmem160, Tmem177, Tmem179, Tmem185a, Tmem192, Tmem201, Tmem205, Tmem208, Tmem214, Tmem222, Tmem234, Tmem242, Tmem250, Tmem259, Tmem276, Tmem43, Tmem59, Tmem9b, Tmub2, Tnfaip2, Tnfrsf1a, Tnip1,
Tnpo2, Tob2, Tollip, Tom1, Tomm20, Tomm22, Tomm34, Tomm40, Tomm40l, Tomm5, Tpd52l2, Tpi1, Tpra1, Tprg1l, Tprn, Trabd, Traf2, Traf7, Trafd1, Trappc1, Trappc10, Trappc12, Trappc2l, Trappc3, Trappc5,
Trappc9, Trex1, Trim28, Trim3, Trim45, Trim54, Trip10, Trir, Trmt1, Trmt112, Trmt61a, Trmu, Trp53i13, Trpc4ap, Trpt1, Trub2, Tsc2, Tsen2, Tsen34, Tsen54, Tsfm, Tspan31, Tspan33, Tsr2, Tsr3,
Ttc39c, Ttf2, Tti2, Ttll1, Tubb6, Tubg1, Tubgcp2, Tusc2, Twf2, Txn2, Txnl4a, Tysnd1, Tzmp1, U2af1l4, U2af2, Uap1l1, Uba1, Ubac1, Ubac2, Ubald1, Ubap1, Ubap2, Ube2g2, Ube2l3, Ube2m,
Ube2o, Ube2v1, Ube2z, Ube4b, Ubiad1, Ubl4a, Ubl5, Ubl7, Ubqln4, Ubr4, Ubtf, Ubxn10, Ubxn6, Uck1, Uckl1, Ufc1, Umps, Upf1, Uqcc2, Uqcc5, Uqcr10, Uqcrh, Uqcrq, Urgcp, Urm1,
Urod, Usf1, Usp10, Usp19, Usp20, Usp22, Usp30, Usp4, Usp5, Utp4, Uxt, Vac14, Vamp2, Vapb, Vars1, Vcf1, Vdac1, Vegfb, Vipas39, Vps11, Vps18, Vps25, Vps26c, Vps28, Vps33a,
Vps37b, Vps37c, Vps4a, Vps51, Vps52, Vps53, Vps72, Vps8, Vrk3, Wars1, Washc1, Wbp1, Wbp11, Wbp2, Wdr1, Wdr18, Wdr45b, Wdr46, Wdr5, Wdr55, Wdr70, Wdr73, Wdr81, Wdr83, Wdr83os,
Wdtc1, Wipi2, Wnt7a, Wrap53, Wsb2, Wwc1, Xpnpep1, Xpo5, Yars1, Ybx1, Yif1a, Yif1b, Yipf3, Yjefn3, Yju2b, Ykt6, Ypel1, Ywhag, Zbtb17, Zbtb22, Zbtb7b, Zc3h10, Zc3h12a, Zc3h3, Zc3h4,
Zc3hc1, Zcchc17, Zdhhc3, Zdhhc7, Zdhhc9, Zer1, Zfand3, Zfp219, Zfp335, Zfp414, Zfp524, Zfp553, Zfp574, Zfp592, Zfp598, Zfp637, Zfp668, Zfp687, Zfp691, Zfp771, Zfp775, Zfp787, Zfpl1, Zkscan17, Zkscan6,
Zmat4, ZNF623, ZNF688, Znhit3, Znrd2, Zpr1, Zswim1, Zswim4, Zswim7, Zswim8, Zwint, Zxdc

Down-regulated or lower (609):
Tceal8 Rnf125 Garre1 Armcx4 Taf13 Elf1 Cntrl Msantd7 Zmat1 Srsf5 Ldb2 Kif3a Trim44 Stard9 Cop1 Plk4 Tlr3 Gm14569 Fam3c Chml Pard3 Inka2 Gnrh1 Ccnl1 Gimap8
Pbrm1 Tppp Hnrnpr Arhgef28 Pde1c Ercc6 Tbl1xr1 Nlk Pcm1 Rasa1 Bdp1 Hnrnpm Setdb2 Stag2 Cdk17 Aqp4 Casp8ap2 Rgs4 Ddx5 Pkn1 Gnai1 Ift74 Braf Swt1 Golm2
Cetn3 Nostrin Ogt Kcna4 Secisbp2l Gtf2a1 Pcdhb14 Ccnj Csnk1g3 Ccdc187 Ssb Cspp1 Tsga10 Jade3 Cert1 Htatsf1 Sh3bgrl Ppig Ffar1 Knop1 Ccdc88c St8sia6 Uvssa Srgap1 Ppfia4
B3gat2 Wrn Zfp182 Brwd3 Nopchap1 Fgl2 Apaf1 Fcho2 Atp11b Synm Ss18 Rnf144a Zfp366 Lrrk2 Utrn Myh10 Or51e2 Sass6 Smc6 Atrx Ppfibp1 Samd12 Ikbip Nfat5 Chrm1
Cdk8 Cep295 Tmem67 Oxr1 Qtrt2 Shprh Kndc1 Tceanc Erg Srsf1 Slc16a4 Map2 Alg6 Itga6 Cplane1 Nectin3 Zfp422 Slc35a3 Thoc2 Washc4 Slc9b2 Ace2 Mbip Lcorl Diaph2
Chd3 Dock11 Atp11c Fam193b F8 Primpol Acap2 Map4k4 Tgfbr1 Zbtb26 Xkrx Plekhg1 Efcab7 Aplnr Slitrk4 Sema6d Trim24 Higd1b Dsel Aspn Pde4c Sfpq Rfx7 Spag6 Supt20
Tmcc3 Abi1 Zcchc7 Agap2 Ets1 Sparcl1 Lhcgr Pola1 Eml4 Tbx3 Hnrnph2 Parp14 Gjd3 Srsf11 Haus3 Gnai3 Nrp1 Rbbp8 Pmepa1 Tia1 Ncapg2 Ppp4r3b Rev3l Srsf10 Rassf9
Chrm2 Mtx3 Nasp Pnn Fam76b Tra2a Aida Smarcad1 Yipf6 Etnk1 Klhl11 Spaca6 Nsd2 Cavin2 Kctd16 Casp3 Orc3 Anp32a Zscan30 Fzd4 Casq1 Bmal2 Scai Sanbr Nr6a1
Slc25a53 Plcl1 Cd46 Pcdh12 Pds5b Snn Bhmt Kdr Frrs1l Tbx6 Zfc3h1 Zup1 Nrk Clock G2e3 Ccm2l Zdhhc20 Arl14ep Pou2f2 Arhgap18 Rgs9bp Vbp1 Socs4 Ireb2 Mdm4
Mertk Ptprk Pfkp Myef2 Zfp354a Plekha6 Tex9 Ppp1r3b Nfyb Togaram1 Dzip3 Rasal2 Nktr Tmem151b Tcf7l2 Tet2 Atp1b2 Arl6ip6 Pla2g10 Rimbp2 Emsy Dna2 Efcab8 Trim6 Xpo1
Sycp3 Ids Snrnp48 Tmem81 Tjp1 Zmym6 Carf Tfpi Bmp5 Pan3 Scn3a Zfp287 Aifm3 Ift80 Eif2ak2 Dixdc1 Jak2 Armcx1 Ndc80 Gpr22 Ptpre Casd1 Crim1 Trim2 Cnot6
Rapgef5 Nipbl Hps3 Jag2 Adam9 Gxylt1 Plcb4 Mcf2l Myo1b Rnf150 Glmn Ccdc88a Plekhf2 Rcbtb1 Slc38a4 Itsn2 Pak3 Il13ra1 Xrcc3 Grk4 Tet3 Khnyn Ptprb Gmcl1 Arb2a
Pnisr Esm1 Trim56 Ugcg Clec1a Dach1 Prpf39 Asah2 Usp37 Chic1 Setd5 St8sia4 Chrnb2 Lin9 Ttc14 Manea Cav2 Hmgcs1 Nbeal1 Trim33 Cfap36 Btnl9 Klhl4 Cd2ap Fli1
Pdik1l Alkbh8 Malt1 Rap2a Usp33 Stk17b Bche Tmx3 Kif20b Myh3 Smc1a Mybl1 Hnrnpdl Rgs5 Sox17 Rp2 Ushbp1 Tph2 Adam17 Map3k2 Ypel2 Cul4b Cntln Rsrp1 Uaca
Ccdc82 Cep290 Leng8 Rnf6 Unc13b Ccnl2 Cfap46 Krit1 Phactr2 Tm9sf3 Clec9a Agps Agbl3 Atl3 Map4k3 Adamts9 Bclaf3 Fmr1 Rpgr Rims1 Fam78b Rbm39 Filip1l Nrep Rnf152
Haus6 Xpa Galnt13 Tmod3 Cd38 Prickle2 Postn Ola1 Impact Ccnt2 Prdm1 Fnbp1l Ints6l Mier1 Smc4 Dmd Dock1 Atad2 Tpr Tasor Prex2 Cwf19l2 Pik3r1 Paxbp1 Tcim
Mest Adgrl2 Sf3b1 Rbm6 ZNF292 Pcdh18 Akap9 Sec63 Pggt1b Man1a2 Rbms1 Slc38a1 Brip1 Ptbp3 Ccp110 Igf1r Eif5a2 Gcc2 Plxna2 Esco1 Pkd2 Hdgfl3 Inpp1 Arl5b Upf3b
Angpt2 Pdgfd Fam199x Ccnyl1 Sos1 Trp53inp1 Igip Ablim3 Xiap Bmpr2 Lin7a Gabpb2 Prkd3 Samd9l Dcbld1 Adss2 Taf15 Ubxn2b ZNF660 Topbp1 Klf3 Rflnb Smchd1 Ccdc112 Nav3
Pls3 Cdc50a Slc15a2 Ccnc Vrk1 Psip1 Polk Adgrl4 Snrk Mob3c Ankrd16 Spopl Gpr75 Tent5a Plcb1 Crebzf Ctdspl2 Skil Palmd Mbnl3 Lrrc55 Rell1 Hells Arglu1 Gimap4
Acoxl Herc6 Mib1 Tiparp Msantd2 Msh6 Cep192 Zfp37 Dgkh Shroom4 Parp9 Plp1 Prrg1 Arid4a Zscan26 Cpm Aldh8a1 Rbm46 Mysm1 Sntb2 Arhgap29 Msh3 Ccdc39 Serpini1 G3bp2
Snai2 Iqsec3 Tubgcp5 Exoc5 Odf2l Nxf1 Tmem47 Atrn Rasgrp3 B3gat1 Fut8 Rbm12b1 Lrfn5 Luc7l3 Ebf4 Uggt2 Ogfrl1 Tmem184c Pik3c2a Gprasp1 Atad5 Dtx3l Myct1 Arrdc3 Tnfsf10
Mis12 Rsad2 Dek Spag9 Clk1 Pura Hltf Akt3 Tulp4 Cd93 Macf1 Rasa2 Pcdh17 Zfp280c Trpm1 Itga4 Mtmr7 Slc71a2 Ddx17 Hnrnpa2b1 Noct Acbd5 Taf1 Frem2 Kctd12
Adgrf5 Rab8b Dynlt3 Nap1l1 Myo6 Slc12a2 Cep152 Sptbn1 Dock4 Prpf4b Fabp4 Yes1 Clcn1 Swap70 Cers4 Bpifc Cfap97d2 Lpar6 Nr5a2 Armcx3 Fam91a1 Pgm2l1 Creb1 Lrp6 Grk1
Purg Yme1l1 Hook3 Btnl2 Pik3r3 Cyyr1 Cpap Xpo6 Acsl3 Mospd2 Nnat Cnksr3 Npm1 Zbtb6 Hpgds Kctd18 Smc3 Sav1 Cdkn1b Adam10 Sncaip Rbm41 Zdhhc2 Zbtb8b Ubn2
Mtss1 Tut7 Nck1 Lratd2 Mtcp1 Itga1 Rap1a Mtf2 Gpr18

Study: GSE144796
